# CRCGN014_HEPG2_24H:N13

Organism: Homo sapiens
Source: Harmonizome dataset Carcinogenome Chemical Perturbation Carcinogenicity Signatures
Set type: small molecule perturbation
Association: gene-small molecule perturbation associations by differential expression of gene following small molecule perturbation
Measurement: gene expression by L1000 assay

UnTrt perturbation at 24 h in HEPG2 (Carcinogenome)

Increased expression (16):
MNAT1, AMDHD2, CIAO3, MAMLD1, IKBKE, DCUN1D4, JADE2, NOTCH1, ANO1, INPP4B, MAPKAPK5, CXCL2, SFTPB, ABCC5, HEBP1, RAI14

Decreased expression (15):
- LDHD (lactate dehydrogenase D)
- FASTKD5 (FASTK mitochondrial RNA regulator 5)
- ITGAE (integrin subunit alpha E)
- KDM3A (lysine demethylase 3A)
- ZMIZ1 (zinc finger MIZ-type containing 1)
- RRP12 (ribosomal RNA processing 12 homolog)
- CDC20 (cell division cycle 20)
- NGRN (neugrin, neurite outgrowth associated)
- CCDC86 (coiled-coil domain containing 86)
- DSG2 (desmoglein 2)
- ADI1 (acireductone dioxygenase 1)
- CCNB1 (cyclin B1)
- TLCD3A (TLC domain containing 3A)
- GDF15 (growth differentiation factor 15)
- ZNF586 (zinc finger protein 586)
